L-methionine sulfoximine-2831
Homo sapiens, Harmonizome dataset CMAP Signatures of Differentially Expressed Genes for Small Molecules

Set type: small molecule perturbation
Association: gene-small molecule associations by differential expression of gene following small molecule perturbation
Measurement: gene expression by microarray

Increased expression (100):
GTF2A1, LRRC40, CDKAL1, XRCC2, SRD5A3, EFHD2, RNFT1, NBL1, PCDHB12, NFATC3, IFT25, SKAP1, FLJ11710, STRA6, MR1, RABGAP1, MYO1B, ATM, PQBP1, NAA80, LMO4, IL6ST, TRIM16, JUN, RNF125,
SPHK2, SOX10, EIF4EBP2, VPS53, LOC157562, TM4SF1, ZNF362, MED18, PHF3, SLC6A8, RBBP9, MCC, PIDD1, PPIL2, CASP2, TAF1, SH3BP2, HFE, HDAC7, ZNF137P, CLSTN2, OVGP1, SFTPB, RBPMS, CFLAR,
SWAP70, CYP3A4, SOX3, LRRC37A3, BAIAP2, ZNF862, ACTL8, CAMK2B, ZNF652, PGR, ZFP36L2, MAOB, APPBP2, TRPV6, GNL3L, RDH11, ALPK1, MYL10, HIC2, SUZ12P1, KLK8, ZNF484, NR4A1, MAP2K7, WSCD1,
GJA4, MAP2K5, ST3GAL2, HOXC10, AKR1B1, DYM, AKAP11, GINS4, UBQLN4, ZFPL1, KIAA1654, DAAM2, RBM3, ABHD18, SCARA3, SBNO1, GK, PPFIBP1, PLEKHO2, DGCR8, KCTD7, USP2, SSX1, SHANK1, EMID1

Decreased expression (100):
- ADPRM (ADP-ribose/CDP-alcohol diphosphatase, manganese dependent)
- ANKRD40 (ankyrin repeat domain 40)
- ARC (activity regulated cytoskeleton associated protein)
- ARHGDIB (Rho GDP dissociation inhibitor beta)
- ASPHD1 (aspartate beta-hydroxylase domain containing 1)
- BAGE (B melanoma antigen)
- BBOF1 (basal body orientation factor 1)
- CDK20 (cyclin dependent kinase 20)
- CDK3 (cyclin dependent kinase 3)
- CDR2L (cerebellar degeneration related protein 2 like)
- CIC (capicua transcriptional repressor)
- CIDEC (cell death inducing DFFA like effector c)
- CILK1 (ciliogenesis associated kinase 1)
- CLBA1 (clathrin binding box of aftiphilin containing 1)
- CNNM4 (cyclin and CBS domain divalent metal cation transport mediator 4)
- CPPED1 (calcineurin like phosphoesterase domain containing 1)
- DDX54 (DEAD-box helicase 54)
- DGAT1 (diacylglycerol O-acyltransferase 1)
- DGCR11 (DiGeorge syndrome critical region gene 11)
- EHMT1 (euchromatic histone lysine methyltransferase 1)
- F3 (coagulation factor III, tissue factor)
- FBXO22 (F-box protein 22)
- GALK1 (galactokinase 1)
- GASK1B (golgi associated kinase 1B)
- GK3 (glycerol kinase 3)
- GNAZ (G protein subunit alpha z)
- GSTCD (glutathione S-transferase C-terminal domain containing)
- H4C4 (H4 clustered histone 4)
- HDAC11 (histone deacetylase 11)
- IFT140 (intraflagellar transport 140)
- IFT70A (intraflagellar transport 70A)
- INPP5J (inositol polyphosphate-5-phosphatase J)
- IPO8 (importin 8)
- ISG20 (interferon stimulated exonuclease gene 20)
- KCNF1 (potassium voltage-gated channel modifier subfamily F member 1)
- KIZ (kizuna centrosomal protein)
- KLHL21 (kelch like family member 21)
- KLHL25 (kelch like family member 25)
- KLHL36 (kelch like family member 36)
- LDAF1 (lipid droplet assembly factor 1)
- LHPP (phospholysine phosphohistidine inorganic pyrophosphate phosphatase)
- LHX6 (LIM homeobox 6)
- LRFN4 (leucine rich repeat and fibronectin type III domain containing 4)
- MAFG (MAF bZIP transcription factor G)
- MAP4K2 (mitogen-activated protein kinase kinase kinase kinase 2)
- MAST3 (microtubule associated serine/threonine kinase 3)
- MCOLN1 (mucolipin TRP cation channel 1)
- MFAP2 (microfibril associated protein 2)
- MSX1 (msh homeobox 1)
- MYO19 (myosin XIX)
- NABP2 (nucleic acid binding protein 2)
- NDE1 (nudE neurodevelopment protein 1)
- NOCT (nocturnin)
- NPM3 (nucleophosmin/nucleoplasmin 3)
- NPTX1 (neuronal pentraxin 1)
- OASL (2'-5'-oligoadenylate synthetase like)
- OLFML3 (olfactomedin like 3)
- OTUD3 (OTU deubiquitinase 3)
- OXTR (oxytocin receptor)
- PCDHB8 (protocadherin beta 8)
- PECR (peroxisomal trans-2-enoyl-CoA reductase)
- PIK3C2B (phosphatidylinositol-4-phosphate 3-kinase catalytic subunit type 2 beta)
- PLCXD1 (phosphatidylinositol specific phospholipase C X domain containing 1)
- PLEKHA2 (pleckstrin homology domain containing A2)
- PNPLA6 (patatin like domain 6, lysophospholipase)
- PROS1 (protein S)
- PRPH (peripherin)
- PRSS8 (serine protease 8)
- PTDSS2 (phosphatidylserine synthase 2)
- PTGES2 (prostaglandin E synthase 2)
- PTK6 (protein tyrosine kinase 6)
- PYGB (glycogen phosphorylase B)
- RAB30 (RAB30, member RAS oncogene family)
- RAB5C (RAB5C, member RAS oncogene family)
- RAMP1 (receptor activity modifying protein 1)
- RASSF1 (Ras association domain family member 1)
- RNF167 (ring finger protein 167)
- SCUBE2 (signal peptide, CUB domain and EGF like domain containing 2)
- SETD1A (SET domain containing 1A, histone lysine methyltransferase)
- SLC29A2 (solute carrier family 29 member 2)
- SLC2A8 (solute carrier family 2 member 8)
- SPON2 (spondin 2)
- SULT2B1 (sulfotransferase family 2B member 1)
- TBX19 (T-box transcription factor 19)
- TFF2 (trefoil factor 2)
- TLN1 (talin 1)
- TMEM209 (transmembrane protein 209)
- TRAPPC13 (trafficking protein particle complex subunit 13)
- TTLL1 (TTL family tubulin polyglutamylase complex subunit L1)
- UGGT2 (UDP-glucose glycoprotein glucosyltransferase 2)
- WLS (Wnt ligand secretion mediator)
- ZDHHC14 (zDHHC palmitoyltransferase 14)
- ZMAT5 (zinc finger matrin-type 5)
- ZNF10 (zinc finger protein 10)
- ZNF124 (zinc finger protein 124)
- ZNF205 (zinc finger protein 205)
- ZNF623 (zinc finger protein 623)
- ZNF639 (zinc finger protein 639)
- ZNF770 (zinc finger protein 770)
- ZNF816 (zinc finger protein 816)
